Organism: Homo sapiens
Source: CM4AI KOLF21J CRISPRi Gene Perturbation Atlas, Harmonizome

Up-regulated genes (294):
ABHD4, ACOT4, ADAP1, ADCYAP1, ADRB2, ADSL, AIRE, AK9, AKR7A3, AMER2, ANKRD63, ANXA8, APBB1IP, APOC4, APOD, APOL6, ARSI, ASB12, ASCL2, ASIC4, ASTL, ATIC, ATOH1, ATP6V1D, AZIN2,
B3GALT2, BATF2, BEST3, BET1, BTBD19, BTNL2, BTNL9, C10orf90, C11orf91, C12orf71, C22orf31, C8B, CACYBP, CALML6, CAPRIN1, CAPS, CCDC59, CCDC74A, CCL27, CD38, CD86, CD9, CDH15, CDK14, CFHR3,
CHCHD4, CHI3L2, CHRNA10, CHRNA6, CHST1, CHST14, CIMIP2B, CISD1, CLCF1, CLDN23, CLIP4, CORO6, COX8C, CRH, CSMD1, CSTL1, CTSS, CWC25, CXCL2, CYP1A1, CYP26B1, DAAM1, DDO, DDX53, DEK,
DENND2D, DHRS1, DKK1, DLK2, DPCD, DPRX, EBI3, ELL3, EMC3, ERVW-1, EXTL1, EZHIP, F2, FABP12, FAM13B, FBXO15, FBXW12, FBXW8, FGD4, FGF7, FKBP3, FKBP4, FMR1NB, FOXC1, FOXD1,
FRMD7, FRMPD3, GALNTL6, GALR3, GATA5, GBA3, GDAP2, GGTA1, GLDN, GOLGA4, GOLGA6C, GPATCH4, GPR149, GPR75, GPR78, GRIN1, GSTT2, GTF2H2, HAND1, HIP1, HNRNPF, HPR, HSD11B1, IDE, IGFBP7,
IL1B, IL6, IP6K3, ITIH2, KCNA1, KCNA6, KCNJ9, KHNYN, KIAA1586, KIF12, KIF23, KLF1, KLHL33, KRABD1, L3MBTL4, LCN12, LHX6, LILRB3, LIX1L, LRRC10B, LRRK2, LY6G5C, LY6H, LYPLAL1, MAGED4,
MCM4, ME1, MEGF6, MEIOC, MESP1, MIA, MKX, MPIG6B, MTERF3, MYBPC3, MYF6, MYH6, MYO16, NANOGNB, NAT2, NDUFA5, NDUFS2, NECTIN4, NEUROD2, NFIL3, NLGN1, NLRC3, NLRP7, NNMT, NPFFR1,
NPY1R, NTN4, NWD2, OLIG1, ONECUT2, ONECUT3, OPRM1, OPTC, OR10AG1, OR2AJ1, OSBPL10, OTULINL, OXT, PAGE2B, PAIP2B, PCDH11X, PCDHA2, PCDHGA3, PCDHGB2, PCP2, PDE6A, PDGFD, PDK4, PHF24, PNMA5,
PNMA8B, POU2AF1, PPA2, PPDPFL, PRDM14, PRELID3B, PROX2, PRPF4, PRR29, PRSS36, PRTN3, PSIP1, PSMB3, PSORS1C1, PTCHD3, PTPN20, PTPN22, PVRIG, QRFP, RAD21L1, RBM24, RBP4, RHOJ, RHOXF2, RPE,
RPS26, S100G, SCG5, SCHIP1, SCRT1, SEC11A, SEC61B, SEMA3A, SERPINA5, SERPINE1, SH2D4B, SH3TC1, SLC22A11, SLC2A7, SLC37A2, SLC39A4, SLC6A3, SMIM17, SMIM45, SNX11, SOSTDC1, SPACDR, SPAG17, SPATA46, SPDYE8,
SPEGNB, SPINK14, SPX, SRGN, STIM1, STPG1, SUPT20HL1, TAF7L, TBC1D22B, TBX10, TEKT2, TEX12, TFEC, THRSP, THSD8, THUMPD2, TK2, TLR2, TMEM151A, TMEM255B, TMEM82, TMIE, TOMM20L, TOMM70, TPTE,
TRPC4AP, TRPM1, TSC2, TSEN34, TSGA13, TSPO2, UBA6, UBQLN4, UBQLNL, UGT1A8, VCX3B, VPS4A, WRNIP1, ZBED6, ZC3H12C, ZEB1, ZNF630, ZNF724, ZNF835

Silenced gene: IGDCC4
